VBP1
Homo sapiens, CM4AI KOLF21J CRISPRi Gene Perturbation Atlas, Harmonizome

Up-regulated genes (296):
ABCC11, ACE2, ACTL8, ADAM28, ADAM33, ADAMTSL2, AFP, AKNAD1, AKR1B15, AMER3, AMN1, AQP7, ARR3, ASIC2, ATG4D, ATP6V0C, BBX, BHMT, BTC, BTG4, BTNL8, C11orf16, C18orf63, C19orf84, C1orf116,
C20orf204, C5orf58, C6orf52, C9orf50, CA1, CAGE1, CAMK2A, CAPN14, CARNS1, CBLIF, CCDC154, CCN5, CCNP, CDH8, CELF2, CFAP100, CFAP221, CFP, CHADL, CHL1, CHSY1, CLIC5, CMPK2, CMTM2, CNR1,
COL17A1, COL6A6, COL8A1, CORO2A, CPLX1, CPTP, CREB5, CRYBA1, CRYGB, CSMD3, CXCL1, CXCL16, CYP2E1, CYP2R1, CYP4F12, CYTIP, DAND5, DAOA, DCAF17, DCLK2, DIRAS2, DRC5, DUOX2, DUSP9, EFHB,
ELMOD3, ENKUR, EPHB3, ETV5, FADS6, FAM240C, FBXO15, FER1L6, FMO1, FNDC9, GABRD, GABRG1, GABRR1, GAD1, GAL3ST4, GARIN1B, GBX1, GCA, GDA, GDF6, GJA4, GLT6D1, GOLGA8N, GPR162, GPR34,
GPR52, GPR78, GPRC5A, GPS2, GRAP, GRK7, GSDMC, GTF2A1L, H2AC15, HCK, HEATR9, HES7, HK3, HRH3, HSD11B1, HSD17B1, HTR6, IFNE, IGFL3, IL11RA, IL17D, IL18, IL33, IL6, INTS8,
IRF8, IRX3, ITGAE, ITGAM, IZUMO3, KASH5, KCNH3, KCNK2, KCNS2, KIF12, KLK6, LASP1, LAT, LBHD1, LCN15, LEF1, LIPH, LMO2, LOC124903233, LRRC61, LRRD1, LSP1, LST1, LXN, LY6G5C,
LY6K, LY6L, LYL1, LYLDT1, MAGEA4, MAP2K7, MAP6D1, MCFD2, MDM2, MESP1, MINDY2, MMD2, MMP2, MPP3, MRPL15, MRPL33, MS4A4A, MSC, MUC19, MYRFL, NCR1, NECTIN4, NFIX, NICN1, NOMO3,
NR4A2, NTN5, NUPR1, NUTM2G, NWD2, NXPH1, OAS3, OR10A2, OSTN, OTOA, OVOL3, P2RY6, PADI3, PAX7, PBOV1, PC, PCDHA1, PCDHGA5, PDCD1, PECAM1, PELI3, PEX11G, PIP, PKHD1, PLAAT4,
PLCB2, PLK5, PNMA3, POC5, PRICKLE1, PRR20G, PRSS36, PSAPL1, PSKH2, PSTPIP1, PTPRB, QSOX2, RBP4, RCSD1, RGS21, RNF114, ROPN1L, RRAGC, RTP1, SACK1A, SAMD4A, SCARA5, SCML1, SDHAF2, SEMA3F,
SERGEF, SGSH, SHD, SIAE, SLA, SLC22A1, SLC22A25, SLC25A30, SLC35D3, SLC39A4, SLC46A1, SLC6A13, SLC6A2, SLC6A20, SMIM10L2A, SMIM31, SMIM8, SPDYA, SPDYE6, SPIRE1, STAR, STARD9, STK25, SYCP3, SYNGR4,
SYT4, SYTL5, TBC1D10A, TBPL2, TEPSIN, TEX52, TGM2, TINAG, TMEM31, TMPRSS11D, TOR1AIP2, TPO, TRAF1, TRPM1, TRPM2, TRPM8, TSLP, TTLL9, TYMP, UBA7, UNC45B, UNC80, UTS2, VAV1, VSTM2B,
VSTM2L, WDR49, WDR75, WDR87, WDR90, WDR91, WNK4, XAF1, YJU2, ZBTB42, ZBTB7C, ZC3H11C, ZFP36, ZMYND15, ZNF100, ZNF101, ZNF225, ZNF446, ZNF599, ZSCAN22, ZSWIM9
